Organism: Homo sapiens
Source: Enrichr library RummaGEO DrugPerturbations 2025
Set type: genes differentially expressed after treatment with a drug or compound
Resource: https://rummageo.com/

Up-regulated or higher (759):
ABCC3 ABHD17C ABTB3 ACKR3 ACOT11 ACSL5 ADAMTS15 ADAMTS7 ADGRA3 ADGRF1 ADGRG1 ADH1C ADIRF AFAP1L2 AGA AGR2 ALDH1A3 ALDH3A1 ALDH3A2 ALDH3B2 ALOX5AP ALPG ALPP ALS2CL ALX3
AMIGO2 AMPD3 ANKEF1 ANKRD13B ANKRD65 ANKS6 ANO1 ANO9 ANOS1 AOAH AOPEP AP3B2 APLP2 APOL6 AQP3 AREG ARHGAP24 ARHGDIB ARHGEF19 ARHGEF37 ARHGEF40 ARK2C ARNT2 ARRDC3 ARRDC4
ARSD ASS1 ASTN1 ATF3 ATMIN ATOH8 ATP2C2 ATXN7L3B AUTS2 B2M B3GNT3 B3GNT7 B4GALT1 BACE2 BARX2 BCL2L11 BCR BDKRB2 BEND5 BICDL2 BIRC3 BIRC7 BLCAP BMF BMP1
BRD1 BTG2 BUB1B-PAK6 C1orf116 C1orf210 C1orf226 C1orf74 C1QTNF1 C1QTNF6 C1RL C3 C6orf141 CA2 CACNA2D3 CACNG4 CACNG7 CADPS CALML3 CAMK2N1 CAPN1 CASK CCDC146 CCDC33 CCDC57 CCDC74B
CCL13 CCL2 CCNL2 CD274 CD55 CD74 CDC42BPG CDCP1 CDH15 CDKAL1 CDYL2 CFAP57 CFH CFI CGB7 CHST11 CIZ1 CKMT1A CKMT1B CLDN1 CLDN7 CMBL CMPK2 CNKSR1 CNN2
CNOT12 CNTNAP2 COL16A1 COL17A1 COL22A1 COL4A6 COL5A2 COL7A1 COL8A1 CORO2A CPA4 CPT1A CPT1B CRISPLD2 CRY2 CRYBG2 CSF1 CSTA CTPS2 CTSD CTSS CUX1 CXCL1 CXCL16 CXXC5
CYP1A1 CYP27A1 CYP27C1 CYP2S1 CYP4V2 CYYR1 DACT1 DACT2 DAPP1 DDB2 DDX3Y DGLUCY DHRS3 DHX34 DIO2 DISP1 DLL1 DLX5 DNAJA4 DSG3 DTX4 DUOX1 DUOX2 DUS4L DUSP10
DYM DYNLL2 EDAR EDARADD EDNRA EEIG1 EFEMP1 EFS EHF ELAPOR2 ELF3 ENC1 ENGASE ENPEP EPAS1 EPCAM EPGN EPHA1 EPHB2 EPN3 EPS8L1 EPSTI1 ERAP1 ERAP2 ERBB2
EREG ERP27 ESRP1 ETS2 ETV6 EYA2 F11R F2R F2RL1 FAM107B FAM110C FAM120AOS FAM20C FAM219B FANCD2 FAT2 FAT3 FAXC FBLIM1 FBXL20 FBXO32 FGFR2 FHDC1 FKBP7 FKBP9
FLII FMN1 FMNL3 FOXA1 FOXA2 FOXF2 FOXL1 FOXQ1 FRMPD4 FST FURIN FUT3 FXYD3 FZR1 GABRA3 GALNT3 GALNT5 GALNT6 GASK1B GATA3 GATA6 GBA2 GBP4 GBP7 GCC1
GIPC2 GIT1 GJB2 GJB3 GJB5 GJB6 GLE1 GLUL GNG2 GNG4 GOLGA2 GOLIM4 GPAT2 GPR161 GPR39 GPR87 GRB10 GRB7 GRHL2 GSAP GSDMC GYG2 H2AC6 HBP1 HCAR1
HCAR3 HES2 HMCN1 HNMT HOXA10 HOXA3 HOXA7 HOXA9 HOXB13 HOXB5 HOXB9 HOXD10 HOXD3 HR HS3ST1 HS6ST1 HSPB8 HTR1D HUNK IARS1 ID2 IFI16 IFITM10 IFNE IFRD1
IGF2 IGSF9 IL13RA1 IL17RE IL1A IL1B IL1RN IL20RB IL22RA1 IL23A IL4R INAFM2 INAVA IRAG2 IRAK2 IRF1 IRF2BP2 IRF6 IRX3 ISLR ITGA3 ITGB4 ITGB6 ITPKB ITPRIP
JAG1 JMJD7 KCND2 KCNJ15 KCNJ5 KCNK2 KCNS3 KDF1 KDM4A KIAA0040 KIAA1217 KIAA1614 KL KLF4 KLHL3 KLK10 KLK11 KLK5 KLK6 KLK8 KLK9 KRT13 KRT15 KRT17 KRT19
KRT5 KRT6A KRT6B KRT6C KRT9 KYNU LAD1 LAMA4 LAMB1 LAMB3 LAMC2 LAMP3 LCN2 LDAH LDLRAP1 LFNG LGALS9 LGR6 LHFPL3 LHX1 LINGO2 LIPG LMBR1L LOC102724428 LOXL4
LPAR1 LPCAT1 LRATD1 LRATD2 LRIG3 LRP11 LRP12 LRRC75B LRRN1 LTBP1 LYNX1 LYNX1-SLURP2 LYPD1 LYPD3 LYPD6 LZTS1 MAB21L4 MACC1 MAF MAL2 MAMDC2 MANBA MAP3K4 MAP3K8 MAP7
MAPK13 MAPRE2 MDGA1 METAP2 MEX3A MFSD6 MIDN MIER2 MIMS2 MKRN2 MKRN2OS MMAB MMACHC MMP10 MMP2 MMP28 MMP7 MNMIP1 MOCOS MPG MRI1 MRPL45 MSX2 MTMR14 MTURN
MTUS1 MUC16 MUC20 MUC4 MVB12B MX1 MXRA5 MYB MYCBPAP MYH14 MYO5B MYO5C NCKAP5 NECTIN1 NEFL NEIL3 NEK9 NFIA NFIL3 NKX1-2 NLGN4X NMRK1 NOX4 NREP NRP2
NSG1 NSMAF NTN4 OAS1 OAS3 OGG1 OLFM4 OLFML2A OLR1 OPN3 ORAI2 OTUD1 PABPC1L PADI2 PAMR1 PAPLN PAPPA2 PARD6G PATJ PBX1 PCDH1 PCDHGA7 PCDHGC3 PDCD10 PDHX
PERP PGAP2 PGBD5 PGLYRP4 PGPEP1 PIGS PIK3IP1 PKP1 PLAU PLEKHG4B PLEKHG6 PLPP2 PLXDC2 PLXNB1 PMEPA1 PML PNKD POLR2J3 PON2 POU2AF2 PPARG PPL PPM1E PPP2R2B PRB3
PRDM1 PRICKLE1 PRKCSH PRKG2 PRMT2IP PROCA1 PROM2 PRPF38B PRR33 PRSS8 PSD4 PSPH PTGES PTGFRN PTHLH PTK2B PTPRK PTPRU RAB11FIP4 RAB25 RAB31 RALGDS RASGRF1 RASSF6 RASSF9
RBBP8NL RBM28 RBM47 RBP1 RBPMS RCAN1 RCC2 RGMA RHOD RHOU RINT1 RIPK4 RLN2 RNASE3 RNASE7 RNF152 RNF19B RNF43 RORA RPP21 RPS4Y1 RPS6KA2 RSKR RXRA S100A14
S100A9 S100PBP SAA2 SAA2-SAA4 SAA4 SACK1B SBK1 SC5D SCAMP5 SCEL SCG2 SCNN1A SCPEP1 SEL1L3 SEMA3A SEMA4B SEMA5A SERPINA1 SERPINB13 SERPINB2 SERPINB5 SERPINE2 SERPINI1 SESN2 SFRP1
SGPP2 SH2B2 SH3RF2 SH3TC1 SH3YL1 SHB SLC16A14 SLC1A3 SLC1A4 SLC22A3 SLC25A29 SLC2A1 SLC37A1 SLC37A2 SLC40A1 SLC44A5 SLC6A11 SLC6A9 SLC7A5 SLC8B1 SLC9A7 SLCO2A1 SLCO3A1 SMIM29 SMOC2
SMOX SNAI2 SOCS2 SOD2 SORBS2 SORCS2 SOX13 SOX2 SOX4 SOX7 SOX9 SPATA18 SPATS2L SPDYE2 SPINT1 SPOCD1 SPOCK1 SPRR1B SPRR2A SPRR2D SRGAP2 SSBP2 SSH3 ST14 ST6GALNAC2
STAT6 STC2 STEAP4 STIM1 STK4 STON2 STRA6 SULF1 SULF2 SUSD6 SVIL SYNPO SYPL1 SYT12 SYTL5 TACSTD2 TATDN2 TBC1D13 TBC1D3I TBC1D8 TCF7L1 TCHH TCIM TEAD2 TEF
TES TFAP2C THBD THNSL2 THSD7B THUMPD3 THY1 TIMP3 TINAGL1 TLE3 TLR2 TLR6 TMEM101 TMEM117 TMEM121B TMEM125 TMEM171 TMEM237 TMEM52B TMEM71 TMEM79 TMEM80 TMPRSS13 TMPRSS2 TMPRSS3
TMSB4Y TMT1A TNFAIP2 TNFAIP3 TNFRSF14 TNFRSF21 TNFSF10 TNK1 TNNC1 TNNI1 TNNI2 TNNT3 TNS4 TOX TOX4 TP53I11 TP53INP1 TP63 TPGS2 TRAF3IP2 TRAT1 TRIB1 TRIB2 TRIM16 TRIM22
TRIM29 TRIM56 TRIM6-TRIM34 TSEN2 TTLL3 TYRO3 UBA7 UBAP1 UBB UBXN10 UGT1A1 UGT1A10 UGT1A3 UGT1A6 UGT2B7 ULK2 UNC13D UNC5B UPK3B URGCP USP40 VAV2 VEGFA VEGFC VGLL1
VGLL4 VHL VIPAS39 VWA2 VWA5A WARS1 WIPF3 WNT10A WNT16 WNT7A WNT7B WNT9A XCL1 XKR6 XYLT1 YJEFN3 ZBED2 ZC3H12A ZDHHC13 ZER1 ZFY ZFYVE1 ZKSCAN2 ZNF175 ZNF195
ZNF3 ZNF343 ZNF362 ZNF395 ZNF440 ZNF552 ZNF608 ZNF69 ZNF853

Down-regulated or lower (1640):
AARD AASDH AASDHPPT ABCA3 ABCB1 ABCE1 ABCG4 ABHD10 ABI3 ACADM ACBD7 ACOX2 ACSL4 ACSS3 ACTC1 ACTN1 ACTN2 ACTR3 ACVRL1 ADAM11 ADAM23 ADAMTS1 ADAMTS10 ADAMTS2 ADAMTS6
ADAMTSL1 ADAMTSL4 ADAMTSL5 ADARB1 ADCY5 ADCYAP1R1 ADGRB1 ADGRB3 ADGRD2 ADGRE1 ADGRE5 ADGRL1 ADIPOR2 ADPRH ADRA2B ADRB1 AEBP1 AEN AFAP1L1 AFG3L2 AGAP2 AGER AJAP1 AK1 AKAP8
AKIRIN2 AKR1B10 AKR1E2 ALAS1 ALDH1L2 ALDH2 ALDH5A1 ALG8 ALKBH8 ALX1 AMFR AMOTL2 AMPD2 AMPH ANAPC7 ANGPTL2 ANKLE1 ANKRD1 ANKRD27 ANKRD37 ANKRD6 ANKRD63 ANO10 ANPEP ANTXRL
ANXA5 ANXA6 ANXA7 AOX1 AP3M2 AP4B1 APBA2 APBB1IP APCDD1L APEH ARC AREG ARF1 ARF4 ARFGAP3 ARHGAP10 ARHGAP17 ARHGAP28 ARHGAP39 ARHGAP40 ARHGAP44 ARHGAP6 ARHGEF25 ARHGEF33 ARID3A
ARL13B ARL2BP ARL6IP1 ARMC8 ARMCX2 ARMH3 ARRB1 ARRB2 ARSL ARX ASH2L ASPNAT ASRGL1 ATF7-NPFF ATF7IP2 ATG16L2 ATG9B ATP10A ATP2A3 ATP6V0A4 ATP6V1C1 ATP8B3 AURKA AXIN1 AZIN2
B3GAT2 BAG2 BAIAP2L2 BAIAP3 BAK1 BARHL2 BBS2 BBS7 BCAR3 BCCIP BCKDK BDNF BEAN1 BEND4 BHLHA15 BLOC1S5 BMP8B BMS1 BNIP3 BOK BOP1 BRD2 BRSK1 BRSK2 BTG3
BTN2A1 BTN2A2 BTNL9 BUB1 C10orf62 C12orf43 C12orf75 C19orf12 C1QL1 C2CD2L C2orf72 C3orf18 C4orf54 C6orf47 C6orf62 C8orf33 C8orf88 CACNA1A CACNA1G CACNA1H CALB2 CALM3 CALR CAMK2B CAMK2G
CAPN2 CAPN6 CARM1 CASP4 CATSPERT CAVIN2 CBFA2T3 CCAR2 CCDC112 CCDC18 CCDC181 CCDC184 CCDC70 CCDC77 CCDC8 CCDC80 CCDC86 CCDC89 CCL28 CCM2L CCN2 CCN3 CCNA2 CCNC CCND1
CCND3 CCNF CCNI CD19 CD40 CD68 CD70 CD83 CD8A CDC37 CDC50A CDC6 CDC7 CDCA2 CDCA8 CDH11 CDH4 CDIP1 CDK1 CDK2 CDKL2 CDKN2C CDV3 CDYL CELF2
CELF5 CENPA CENPC CENPI CEP20 CEP55 CEP76 CEP89 CERS1 CERS4 CES2 CES3 CFAP251 CFAP46 CFAP47 CFH CFL2 CFLAR CGAS CGREF1 CHMP1A CHN1 CHORDC1 CHPT1 CHRAC1
CHRD CHRDL1 CHRM3 CHRNA9 CHRNB1 CHST10 CHST2 CIAO1 CIDEA CILP2 CIMIP2C CIP2A CKAP2 CKS2 CLASP1 CLDN11 CLEC11A CLEC12B CLEC1B CLEC9A CLIP3 CLMP CLPB CLUH CMTM3
CNBP CNEP1R1 CNMD CNN3 CNNM1 CNOT11 CNTD1 CNTROB COA7 COASY COBL COCH COL13A1 COL1A1 COL23A1 COL6A1 COL6A2 COMMD8 COPB2 COQ7 CORO1C CORO7-PAM16 CPEB1 CPNE2 CPNE7
CPNE8 CPPED1 CPQ CREB3L1 CRK CRTAP CRY1 CSDC2 CSE1L CSGALNACT2 CSH2 CSPG4 CSPG5 CSRNP1 CSRP1 CT45A10 CTCFL CTNNA2 CTNNB1 CTNS CTPS1 CTTN CUL4A CWF19L2 CXCR4
CYB5B CYB5R2 CYB5R4 CYFIP2 CYP26C1 CYP51A1 CYS1 DACH1 DACT3 DARS1 DARS2 DAW1 DAZAP1 DBF4 DBNDD1 DBNDD2 DCAF12L1 DCAF12L2 DCAF6 DCDC2 DCHS1 DCK DCLRE1B DDAH1 DDN
DDX1 DDX10 DDX18 DDX19A DDX20 DDX55 DEGS1 DEK DENND2A DEPDC1 DEPTOR DFFA DGAT2 DHCR24 DHCR7 DHFR DHX30 DHX38 DIAPH3 DIPK1B DIRAS1 DKK1 DKK3 DLC1 DLGAP5
DLX4 DMRT3 DNAAF5 DNAJA2 DNAJA3 DNAJB4 DNAJB5 DNAJC5 DNAJC5G DNALI1 DNMBP DNPEP DNTTIP2 DOK4 DOK7 DPF1 DPF3 DPH1 DPH3 DPYSL4 DR1 DRAM1 DRC11 DRGX DSCAML1
DSCC1 DTNA DUS3L DUSP12 DUSP3 DUSP5 DUSP8 DVL2 DYNC1I1 DYNC1LI1 DZIP1 EBF4 EBI3 ECHDC3 ECI2 ECM1 ECSCR EDNRB EEF1A2 EEF1E1 EEIG2 EFEMP2 EFNB3 EFTUD2 EGF
EGFL7 EGFLAM EGLN1 EGR2 EID1 EID2 EID2B EID3 EIF1B EIF2S1 EIF3J EIF4E ELAC2 ELAPOR1 ELAVL1 ELFN1 ELMOD1 ELOVL3 ELOVL4 ELOVL6 EML1 EMP1 EMP3 ENTREP1 EOMES
EPB41L3 EPB41L5 EPDR1 EPHA10 EPHA6 EPHB1 EPHX2 EPOP EPOR ERCC2 ERCC6L ERG ERLIN1 ERVMER34-1 ESAM ESD ESF1 ESPNL ESYT1 ESYT3 ETV4 ETV5 EVI2B EXO1 EXT1
EXTL2 EZR F3 F7 FAHD1 FAM111B FAM133A FAM162B FAM216A FAM222A FAM241B FAM43B FAM50B FAM53A FAM78A FAM81A FAM90A1 FANCA FANCE FBH1 FBLN2 FBLN7 FBN3 FBXL2 FBXL5
FBXL7 FBXO17 FBXO27 FBXO43 FBXO9 FCHO1 FERMT2 FEZ2 FGF1 FGF12 FGF13 FGF5 FGF9 FGFR1 FGFR4 FHL2 FHOD1 FIP1L1 FKBP11 FKBP1A FKBP4 FKBPL FLII FLNC FLT3
FLT4 FLVCR2 FLYWCH1 FMN2 FNDC10 FNTA FOLH1 FOSL1 FOXD1 FOXD2 FOXD3 FOXG1 FOXL2 FOXN4 FSTL1 FTCDNL1 FUT4 FXR2 FZD8 GABRA5 GABRB3 GABRG3 GALNS GALNT17 GAP43
GATA2 GATM GBE1 GBX2 GCA GCNT2 GDF6 GDI2 GDPD5 GEMIN4 GFI1 GFOD2 GFRA1 GGH GGT7 GINS3 GINS4 GIPC3 GJD3 GLB1L2 GLDC GLO1 GLS2 GLYATL2 GMNN
GMPR GNAI2 GNAI3 GNAL GNAZ GNE GNG7 GNGT2 GNL3 GOLGA7 GOT2 GPAT4 GPC3 GPC6 GPD1L GPER1 GPHA2 GPIHBP1 GPN3 GPR143 GPR176 GPR27 GPR4 GPR78 GPR88
GPRASP2 GPRIN1 GPSM3 GPX3 GRAMD1B GRAP2 GRB2 GRID1 GRID2 GRIK4 GRIN2D GRIP2 GRM6 GRSF1 GRTP1 GSC GSPT1 GSTM2 GSTT1 GSTT4 GTF2H4 GTPBP4 GTPBP8 GTSE1 GUCY1B1
GUF1 GYPE H1-0 H3C7 HAND2 HCN4 HDIP1 HEATR3 HERC5 HEYL HFM1 HHEX HHIPL1 HHLA1 HID1 HIGD1A HKDC1 HLA-DMA HLA-DOB HLA-DRB1 HLA-DRB5 HMGA1 HMGCS1 HMGN4 HMX2
HNRNPF HOGA1 HOXB2 HOXC10 HOXC13 HOXC4 HOXC5 HOXC6 HOXC8 HPDL HPRT1 HS3ST3A1 HS3ST3B1 HS3ST5 HSD3B7 HSP90AA1 HSP90AB1 HSP90B1 HSPA2 HSPA4L HSPA8 HSPB6 HTR1B HYLS1 ICAM1
IDI1 IFIT5 IFITM2 IFT140 IFT20 IGF2BP1 IGFBP1 IGFBPL1 IGFN1 IGSF1 IKBIP IKBKB IL12RB2 IL18 IL27RA IL2RB IL36R IL6 IL7R ILRUN IMP4 IMPDH2 INA INHBB INPP5K
INSIG1 INTS8 IP6K1 IPO4 IPO5 IQCB1 IQGAP2 IQSEC3 ISM1 ISM2 ITGA2B ITGA4 ITGA5 ITGA7 ITGA9 ITGAX ITM2A ITPRIPL1 JADE1 JAK3 JAM2 JPH4 JPT2 JUN KANK3
KATNB1 KBTBD11 KBTBD12 KBTBD8 KCNAB2 KCNH5 KCNIP3 KCNJ11 KCNJ8 KCNK13 KCNN1 KCNQ4 KCNV1 KCTD14 KCTD19 KCTD4 KCTD5 KCTD6 KDELR2 KDELR3 KHDC1 KHDRBS3 KIAA0408 KIAA0513 KIF15
KIF17 KIF20A KIF26A KIF2C KIF6 KIFBP KIFC3 KIN KIRREL2 KLF2 KLF6 KLHL26 KLHL35 KLRF1 KNSTRN KRT79 L3MBTL4 LACTB2 LAG3 LAMC3 LAMP5 LAP3 LARGE2 LARP1B LARP7
LARS2 LAYN LDHA LDLR LDLRAD4 LEPROT LETM2 LHFPL6 LHX2 LHX6 LHX8 LIMA1 LIMS2 LINGO1 LLGL1 LMBR1 LMCD1 LMF1 LMNB2 LMTK3 LMX1B LOXL1 LOXL2 LPAR3 LPO
LRCOL1 LRFN1 LRGUK LRRC20 LRRC3 LRRC38 LRRC4B LRRC4C LRRC59 LRRC8E LRRN4 LSM1 LTBP3 LTBP4 LUM LYAR LYRM2 LZTS3 M1AP MAD2L1 MAEA MAGEH1 MAGEL2 MAGI1 MAJIN
MAK16 MAP3K12 MAP3K15 MAP6D1 MAPKAPK3 MAPRE1 MAPRE2 MARCHF3 MATN2 MBIP MC1R MCAM MCM4 MCM6 MCM7 MCMBP MCOLN2 MCU MCUR1 MDGA2 MED17 MED4 MEGF11 MEI1 MEIOC
MEIOSIN MEIS3 MEMO1 MEOX2 MERTK METAP1 METTL14 METTL16 MFAP5 MGLL MICU1 MIMS1 MLC1 MLF1 MLH1 MLLT11 MMP1 MMP19 MMS19 MNX1 MOAP1 MOCS1 MOGAT2 MOK MON1A
MPP2 MPP7 MRAS MRC2 MRE11 MRGPRF MRPL3 MRPL30 MRPS25 MRS2 MSH2 MSL3B MSLN MSMO1 MSR1 MSRB3 MT1E MTFR1 MTHFD1 MTMR9 MTO1 MUC1 MX2 MXD4 MYADM
MYBBP1A MYBL2 MYEF2 MYEOV MYL9 MYO16 MYO1E MYO3A MYO7A MYO7B MYOM3 MYRF MYRIP N4BP3 NAAA NAE1 NAGA NALF2 NANOS2 NANOS3 NAP1L2 NAP1L3 NAPG NARS2 NBPF6
NCAPG NCAPH NDN NDST4 NDUFC2-KCTD14 NEFH NEK3 NELL2 NES NEXN NFATC4 NHERF1 NHLRC1 NINJ2 NIP7 NKAPD1 NKD2 NKIRAS1 NKX2-1 NKX3-2 NKX6-1 NLGN2 NLRP1 NLRP6 NME4
NMT1 NMT2 NOAZFP NOC3L NOCT NOLC1 NOMO1 NOP56 NOVA1 NPAS1 NPPB NPR1 NPRL2 NPRL3 NPTXR NPY2R NR4A1 NRG1 NRGN NRXN2 NSMF NT5DC3 NT5E NTNG2 NUDCD1
NUDT15 NUDT19 NUDT6 NUP54 NUP93 OAT OCA2 OGDHL OGFOD1 OGFRL1 OLFM2 OLFML3 OLIG1 OPN4 OR13G1 OR2T8 OR2W3 OR7E24 ORC3 ORC6 OTOF OTOG OTOP2 OXCT1 OXGR1
OXNAD1 OXTR P2RX5 P3H2 P4HA1 PA2G4 PABPC1 PABPC5 PAFAH1B1 PAGE2B PAICS PAK1IP1 PALD1 PALM PALS2 PAQR6 PARN PARP1 PARP3 PARVG PAX2 PAX8 PBK PCBP1 PCBP4
PCCB PCDH10 PCDHB11 PCDHB5 PCED1A PCID2 PCOLCE2 PCSK9 PDE2A PDE3A PDE4A PDE6B PDGFRB PDHB PDLIM3 PDP2 PDPN PDSS1 PDXDC1 PEA15 PER1 PFKM PFKP PGAM4 PGAM5
PGAP1 PGBD1 PGGHG PHACTR1 PHAF1 PHF1 PHF19 PHF21B PHF24 PHF7 PHOSPHO1 PHTF1 PHYHD1 PHYHIPL PIANP PIGK PIK3CB PITPNA PKDCC PKMYT1 PKN3 PLA2G15 PLAC1 PLAC8 PLAT
PLCB2 PLCB4 PLCL2 PLD5 PLEKHB2 PLEKHG4 PLEKHO2 PLIN3 PLK1 PLK2 PLK5 PLOD1 PLOD2 PLPBP PLPPR2 PLTP PLVAP PNMA2 PNMA3 PNMA8A PNO1 PNPLA3 PNPLA7 PNPO PNPT1
PODXL2 POLR1A POLR1B POLR2B POLR2C POLR3B POLR3G POMGNT2 POU3F3 POU4F1 PPFIA3 PPFIA4 PPFIBP2 PPIL1 PPM1H PPM1K PPME1 PPP1CC PPP1R11 PPP2CB PPP2R1B PPP2R2C PPP3CA PPP3CC PPY
PRAME PRC1 PRDM13 PRDM16 PRDX3 PRIM2 PRKAG2 PRKD1 PRKG1 PRMT5 PROCR PROS1 PRPS1L1 PRR22 PRR36 PRSS21 PSG4 PSG7 PSG8 PSG9 PSMD1 PSMD2 PSMD6 PSRC1 PTCD3
PTDSS1 PTGER3 PTGES3 PTH1R PTH2R PTK2 PTPN22 PTPN7 PTPRN2 PWP1 PXMP2 PXMP4 PYDC1 QNG1 QPCTL QPRT QRFPR RAB11FIP3 RAB11FIP5 RAB29 RAB3D RAB3IL1 RAB6B RAB7A RABGEF1
RABGGTB RACGAP1 RAD18 RAD51AP1 RAD54L RADIL RAI2 RANBP9 RAP1GAP2 RARS2 RASA3 RASAL1 RASGEF1A RASGEF1C RASSF1 RASSF2 RBBP8 RBFOX3 RBM11 RBM24 RBM5 RBM6 RBM7 RBMXL1 RCC1
REC8 REEP1 REEP2 RELT REPS1 REXO2 RFC3 RFC5 RFPL2 RFPL4A RFTN1 RFX2 RGS12 RHOA RHOB RHPN2 RIMS4 RIOK1 RIPK1 RITA1 RMDN1 RND2 RNF125 RNF145 RNF157
RNF5 RNGTT RNPS1 ROBO3 ROBO4 RPL39L RPL7L1 RPP25 RPP40 RPS6KL1 RRAGD RRM2 RRS1 RSPO4 RSU1 RTCA RTEL1 RTN1 RTN4RL1 RTN4RL2 RUNDC3B RUNX3 RUSC2 RWDD2A RYR1
S1PR1 SACK1D SALL2 SAMD3 SAR1A SBK2 SCARB1 SCD SCFD2 SCLT1 SCN1B SCN4A SCN4B SCN5A SCO1 SDAD1 SDC2 SDHD SEC22B SEC22C SEH1L SELPLG SEMA3E SEMA3G SEMA6B
SENP6 SEPTIN10 SEPTIN3 SEPTIN4 SERBP1 SERPINA9 SERPINE1 SERPING1 SERPINH1 SESN3 SF3B3 SFXN2 SGCB SGO1 SGSH SH2D5 SH3BGRL SHC1 SHCBP1 SHISA3 SHISA9 SHMT1 SIAE SIGMAR1 SIM1
SLAIN1 SLC12A4 SLC13A3 SLC13A5 SLC16A1 SLC16A5 SLC17A5 SLC17A9 SLC1A7 SLC22A17 SLC25A15 SLC25A20 SLC25A23 SLC25A32 SLC25A35 SLC25A37 SLC25A41 SLC26A11 SLC29A1 SLC29A2 SLC2A3 SLC30A3 SLC35A1 SLC35F2 SLC35F3
SLC38A3 SLC43A1 SLC43A3 SLC5A4 SLC7A6OS SLC9A5 SLCO4C1 SLFN11 SMAP1 SMARCA1 SMARCA5 SMARCD3 SMC1B SMC3 SMIM10 SMIM13 SMIM8 SMTN SMTNL2 SMURF2 SNAI1 SNAP91 SNAPC1 SNCB SND1
SNPH SNRNP48 SNTB1 SNX14 SNX4 SNX6 SOAT1 SOCS3 SOX1 SOX12 SOX30 SP8 SPA17 SPAG1 SPARC SPART SPDL1 SPG7 SPHK1 SPINK5 SPMIP4 SPMIP8 SPRED3 SPRTN SPRY2
SPRY4 SPRYD7 SPSB4 SQLE SRGN SSR1 SSR3 SSTR5 ST3GAL2 STAG3 STARD13 STARD7 STARD8 STEAP1B STING1 STIP1 STOM STX11 STX2 STXBP1 STXBP6 STYK1 SUCLA2 SUCLG2 SUGT1
SULT1C4 SULT4A1 SUN3 SUPT16H SUSD4 SYCP1 SYDE1 SYN1 SYN3 SYNCRIP SYNGR1 SYNGR2 SYNGR3 SYT9 TAC4 TAF13 TAF1B TAF1D TAF3 TAF5 TAGLN TANGO6 TARS3 TBC1D1 TBC1D24
TBC1D31 TBX18 TBXA2R TCEAL2 TCF15 TCF21 TCF25 TCP11 TDP2 TDRD10 TDRD5 TDRP TEAD4 TEC TENT5A TENT5B TERF2 TERT TESC TEX19 TFB2M TFDP1 TFPI2 TFR2 TGFB1
TGM2 THAP1 THBS3 THPO THSD1 TIE1 TIGAR TIMM22 TIMM23 TIMP1 TK2 TLCD2 TLCD5 TLE2 TLX2 TMED6 TMEM106A TMEM108 TMEM126B TMEM14B TMEM14C TMEM165 TMEM177 TMEM185B TMEM200B
TMEM215 TMEM63C TMOD1 TMPRSS4 TMT1B TNFRSF10D TNFRSF13C TNFRSF1A TNFRSF8 TNFSF9 TNXB TOGARAM2 TOX2 TPD52 TPK1 TPM2 TPM3 TPMT TPSG1 TPX2 TRABD2A TRAF7 TRAP1 TRIM17 TRIM26
TRIM42 TRIM54 TRIM55 TRIM58 TRIM59 TRIML1 TRIML2 TRIP13 TRMT10A TRNP1 TRO TRPC4 TRPM2 TSLIG3A TSPAN10 TSPAN5 TSPAN9 TSPYL5 TSR1 TTC28 TTC7B TTK TTL TUBB2A TUBB2B
TUBB4A TUBB6 TUBG1 TUBGCP2 TWIST2 TXNDC5 TYMS TYW3 UAP1 UBE2E2 UBE2G1 UBE2J1 UBE2V2 UBE3D UBXN8 UCHL1 UCHL5 UCK2 UCP2 UGCG UGT3A2 UNG URI1 USB1 USH1G
USO1 USP2 USP43 USP51 USP7 UTP4 VAC14 VARS2 VAV1 VDAC1 VDAC3 VILL VIM VLDLR VPS35 VPS36 VPS53 VSIG10L VSTM5 WARS2 WBP2NL WDFY2 WDFY4 WDR62 WDR77
WIF1 WNK4 WNT10B WNT3 WNT3A WRNIP1 WSB2 XPO6 YBX2 YWHAE YWHAZ ZBTB46 ZC3H7A ZCCHC24 ZDHHC7 ZFP28 ZFP37 ZFP82 ZFPM2 ZFYVE28 ZIC1 ZIC2 ZIC5 ZIK1 ZMYND11
ZNF114 ZNF157 ZNF208 ZNF22 ZNF239 ZNF251 ZNF257 ZNF274 ZNF280A ZNF300 ZNF334 ZNF382 ZNF415 ZNF454 ZNF467 ZNF485 ZNF502 ZNF521 ZNF566 ZNF578 ZNF607 ZNF667 ZNF671 ZNF699 ZNF7
ZNF728 ZNF729 ZNF730 ZNF75A ZNF804A ZNF879 ZNF883 ZNHIT6 ZP3 ZSCAN1 ZSCAN12 ZSCAN18 ZW10 ZWINT ZYG11A

Set: GSE128730 4 V 2 NERATINIB HUMAN
Study: GSE128730
